AD-31-GO06_0.01uM
Homo sapiens, Harmonizome dataset NIBR DRUG-seq U2OS MoA Box Gene Expression Profiles

Dose=0.01uM, 7-chloro-3-[3-(dimethylamino)propyl]-2-sulfanylidene-1H-quinazolin-4-one (Novartis, 57331603)

Link: https://pubchem.ncbi.nlm.nih.gov/compound/57331603
Set type: drug perturbation
Association: gene-drug perturbation associations by differential expression of gene following drug perturbation
Measurement: gene expression by RNA-seq

Increased expression (35):
- RPS18 (ribosomal protein S18)
- RPL18A (ribosomal protein L18a)
- RPS16 (ribosomal protein S16)
- GNG5 (G protein subunit gamma 5)
- RPS14 (ribosomal protein S14)
- MYL2 (myosin light chain 2)
- SEMA4A (semaphorin 4A)
- MAGED1 (MAGE family member D1)
- RRP9 (ribosomal RNA processing 9, U3 small nucleolar RNA binding protein)
- SRMS (src-related kinase lacking C-terminal regulatory tyrosine and N-terminal myristylation sites)
- COX8A (cytochrome c oxidase subunit 8A)
- LGALS1 (galectin 1)
- EIF5AL1 (eukaryotic translation initiation factor 5A like 1)
- RPL37A (ribosomal protein L37a)
- URGCP-MRPS24 (URGCP-MRPS24 readthrough)
- RPL15 (ribosomal protein L15)
- ZNF90 (zinc finger protein 90)
- ATOX1 (antioxidant 1 copper chaperone)
- PPDPF (pancreatic progenitor cell differentiation and proliferation factor)
- RPS27 (ribosomal protein S27)
- ROMO1 (reactive oxygen species modulator 1)
- UQCR10 (ubiquinol-cytochrome c reductase, complex III subunit X)
- RPS15 (ribosomal protein S15)
- KRT18 (keratin 18)
- NDUFB10 (NADH:ubiquinone oxidoreductase subunit B10)
- RPL28 (ribosomal protein L28)
- RPL18 (ribosomal protein L18)
- KEAP1 (kelch like ECH associated protein 1)
- POLR2E (RNA polymerase II, I and III subunit E)
- MANBAL (mannosidase beta like)
- SSR4 (signal sequence receptor subunit 4)
- NDUFA11 (NADH:ubiquinone oxidoreductase subunit A11)
- TLCD1 (TLC domain containing 1)
- PTRHD1 (peptidyl-tRNA hydrolase domain containing 1)
- HMGA1 (high mobility group AT-hook 1)

Decreased expression (35):
- INTS14 (integrator complex subunit 14)
- TAF9 (TATA-box binding protein associated factor 9)
- TLNRD1 (talin rod domain containing 1)
- UBE2D3 (ubiquitin conjugating enzyme E2 D3)
- DUSP12 (dual specificity phosphatase 12)
- SOD2 (superoxide dismutase 2)
- WWOX (WW domain containing oxidoreductase)
- ACTG1 (actin gamma 1)
- NRAS (NRAS proto-oncogene, GTPase)
- RGS9BP (regulator of G protein signaling 9 binding protein)
- ACAD9 (acyl-CoA dehydrogenase family member 9)
- RPS6 (ribosomal protein S6)
- CUTA (cutA divalent cation tolerance homolog)
- ZFYVE26 (zinc finger FYVE-type containing 26)
- B2M (beta-2-microglobulin)
- BANF1 (barrier to autointegration nuclear assembly factor 1)
- OGA (O-GlcNAcase)
- NTM (neurotrimin)
- PXMP2 (peroxisomal membrane protein 2)
- JKAMP (JNK1/MAPK8 associated membrane protein)
- JPT1 (Jupiter microtubule associated homolog 1)
- PRPS1L1 (phosphoribosyl pyrophosphate synthetase 1 like 1)
- RPL12 (ribosomal protein L12)
- RRAD (RRAD, Ras related glycolysis inhibitor and calcium channel regulator)
- SUCLG1 (succinate-CoA ligase GDP/ADP-forming subunit alpha)
- RPTOR (regulatory associated protein of MTOR complex 1)
- TMED5 (transmembrane p24 trafficking protein 5)
- SLC31A1 (solute carrier family 31 member 1)
- RPL39L (ribosomal protein L39 like)
- ZWILCH (zwilch kinetochore protein)
- TERF2IP (TERF2 interacting protein)
- TMOD3 (tropomodulin 3)
- MAPK1 (mitogen-activated protein kinase 1)
- RFTN1 (raftlin, lipid raft linker 1)
- ELP3 (elongator acetyltransferase complex subunit 3)
